Organism: Homo sapiens
Source: Enrichr library LINCS L1000 Chem Pert
Set type: genes differentially expressed after treatment with a drug or compound
Resource: https://clue.io/

Up-regulated or higher (65):
ADAMTS8, APOE, ARID1A, ATP2B2, BID, BMP3, C6orf62, CAPRIN1, CDX1, CNOT8, CRB1, CXCR4, DENR, DTL, DTNA, ENTREP3, FERMT2, FOSL2, GRIK1, HAB1, HAVCR1, HSPG2, HUS1, IL6ST, ITGB4,
KBTBD2, KCND3, KLHL26, LAMA5, LAMP2, LEPR, LSM14A, MAP2K2, MEIS3P1, MSX1, MT1G, MTMR7, NBR1, NCR3, NPAS2, NPM1, NPY, NR4A1, NRF1, NRXN3, PAIP1, PATJ, PBX1, PMEPA1, PMS2P5,
PTPN21, PTPRO, RFC2, SERPINA6, ST6GAL1, TAF6, TCF12, TDRD3, TRPM3, TUBB6, VAMP2, WASHC3, ZNF407, ZNF821, ZNF83

Down-regulated or lower (90):
- ABCA2 (ATP binding cassette subfamily A member 2)
- ABHD2 (abhydrolase domain containing 2, acylglycerol lipase)
- ADCY2 (adenylate cyclase 2)
- ADM (adrenomedullin)
- AFM (afamin)
- AGL (amylo-alpha-1,6-glucosidase and 4-alpha-glucanotransferase)
- AHNAK (AHNAK nucleoprotein)
- AHR (aryl hydrocarbon receptor)
- AIMP2 (aminoacyl tRNA synthetase complex interacting multifunctional protein 2)
- AKT3 (AKT serine/threonine kinase 3)
- AKTIP (AKT interacting protein)
- ALDH3B1 (aldehyde dehydrogenase 3 family member B1)
- AMOT (angiomotin)
- AP1M2 (adaptor related protein complex 1 subunit mu 2)
- AP3D1 (adaptor related protein complex 3 subunit delta 1)
- API5 (apoptosis inhibitor 5)
- APOC4 (apolipoprotein C4)
- ARHGEF16 (Rho guanine nucleotide exchange factor 16)
- ASGR2 (asialoglycoprotein receptor 2)
- B3GALT1 (beta-1,3-galactosyltransferase 1)
- B3GALT2 (beta-1,3-galactosyltransferase 2)
- B3GAT1 (beta-1,3-glucuronyltransferase 1)
- BBX (BBX high mobility group box domain containing)
- BLOC1S1 (biogenesis of lysosomal organelles complex 1 subunit 1)
- BMP1 (bone morphogenetic protein 1)
- BRCA2 (BRCA2 DNA repair associated)
- CACNA1I (calcium voltage-gated channel subunit alpha1 I)
- CACYBP (calcyclin binding protein)
- CASC3 (CASC3 exon junction complex subunit)
- CASP2 (caspase 2)
- CCL13 (C-C motif chemokine ligand 13)
- CDH4 (cadherin 4)
- CEACAM5 (CEA cell adhesion molecule 5)
- CHKB (choline kinase beta)
- CHRNG (cholinergic receptor nicotinic gamma subunit)
- CLDN7 (claudin 7)
- CLEC4M (C-type lectin domain family 4 member M)
- CRYZ (crystallin zeta)
- CTDP1 (CTD phosphatase 1)
- CTRB2 (chymotrypsinogen B2)
- CYP1A1 (cytochrome P450 family 1 subfamily A member 1)
- CYP4B1 (cytochrome P450 family 4 subfamily B member 1)
- DACH1 (dachshund family transcription factor 1)
- DCAF6 (DDB1 and CUL4 associated factor 6)
- DNAH9 (dynein axonemal heavy chain 9)
- DNAJC22 (DnaJ heat shock protein family (Hsp40) member C22)
- DST (dystonin)
- DTNB (dystrobrevin beta)
- DYNC2LI1 (dynein cytoplasmic 2 light intermediate chain 1)
- EEF1D (eukaryotic translation elongation factor 1 delta)
- EGFR (epidermal growth factor receptor)
- EHMT1 (euchromatic histone lysine methyltransferase 1)
- EPHA3 (EPH receptor A3)
- F11R (F11 receptor)
- GATA3 (GATA binding protein 3)
- GET1 (guided entry of tail-anchored proteins factor 1)
- GGA1 (golgi associated, gamma adaptin ear containing, ARF binding protein 1)
- GH1 (growth hormone 1)
- GJB5 (gap junction protein beta 5)
- GPATCH8 (G-patch domain containing 8)
- GRB10 (growth factor receptor bound protein 10)
- HESX1 (HESX homeobox 1)
- HLA-DRA (major histocompatibility complex, class II, DR alpha)
- HLTF (helicase like transcription factor)
- HOXA11 (homeobox A11)
- IGFBP1 (insulin like growth factor binding protein 1)
- IGFBP2 (insulin like growth factor binding protein 2)
- KIAA0753 (KIAA0753)
- NCAPD2 (non-SMC condensin I complex subunit D2)
- NPEPL1 (aminopeptidase like 1)
- NUSAP1 (nucleolar and spindle associated protein 1)
- PCM1 (pericentriolar material 1)
- PLXNA1 (plexin A1)
- PPP2R5D (protein phosphatase 2 regulatory subunit B'delta)
- PPWD1 (peptidylprolyl isomerase domain and WD repeat containing 1)
- PRDM16 (PR/SET domain 16)
- PRKACA (protein kinase cAMP-activated catalytic subunit alpha)
- REEP4 (receptor accessory protein 4)
- RFX1 (regulatory factor X1)
- RREB1 (ras responsive element binding protein 1)
- SOX11 (SRY-box transcription factor 11)
- SSTR3 (somatostatin receptor 3)
- TBC1D9B (TBC1 domain family member 9B)
- TFDP1 (transcription factor Dp-1)
- TJP1 (tight junction protein 1)
- TNFRSF21 (TNF receptor superfamily member 21)
- TOX4 (TOX high mobility group box family member 4)
- USP14 (ubiquitin specific peptidase 14)
- ZNF79 (zinc finger protein 79)
- ZNHIT6 (zinc finger HIT-type containing 6)

Gene set: CPC013 HA1E 6H-s1367-10.0
